# BID

Organism: Homo sapiens
Source: Harmonizome dataset CM4AI KOLF21J CRISPRi Gene Perturbation Atlas
Set type: gene perturbation
Association: gene-gene perturbation associations by differential expression of gene A following perturbation of gene B
Measurement: gene expression by RNA-seq

BH3 interacting domain death agonist. This gene encodes a death agonist that heterodimerizes with either agonist BAX or antagonist BCL2. The encoded protein is a member of the BCL-2 family of cell death regulators. It is a mediator of mitochondrial damage induced by caspase-8 (CASP8); CASP8 cleaves this encoded protein, and the COOH-terminal part translocates to mitochondria where it triggers cytochrome c release. Multiple alternatively spliced transcript variants have been found, but the full-length nature of some variants has not been defined. [provided by RefSeq, Jul 2008] (NCBI Entrez Gene Database, 637)

Increased expression (190):
SPACA5, SH2D7, HORMAD1, TM4SF1, MUC6, DNASE1L3, TRIM15, SCGB3A1, ADGRE3, SLC26A4, SCGN, USP26, OR5P3, FABP9, SYCP2, TBX21, OASL, CCDC17, EPB42, PDE7B, CSNK2A3, ETV2, KLLN, ASGR2, PTGS2,
PRDM12, VSX1, HBD, LCN12, OR2AJ1, TCAF2, MYOM3, ASPA, RSPO1, UCN2, ASB12, PAX6, TEX101, TRIM60, SPRR2D, SPRR2F, RHCG, SCEL, GBP4, H3-5, ANGPTL8, PMIS2, TOMT, MATCAP2, SPACA9,
H2BW1, GARIN6, DNAAF6, SMIM35, NOTCH2NLB, FAM240C, PDF, PLCZ1, NXPE1, TNFRSF14, DAO, MAG, ANXA13, LDHAL6B, PTP4A1, MSX2, SCRT1, C1orf162, C1QL2, INSRR, LGSN, CNTN6, CCDC42, GATA2, MAGIX,
SPMIP10, LOC105378220, KCNA1, CRYBB2, TESPA1, EDN3, RGS11, KRT3, FBXO39, HGFAC, EPYC, COL6A5, OR3A1, GPR50, CALML6, TBC1D28, C9orf50, CYP4Z1, KCNJ16, TUBAL3, LCN8, SLC7A9, PLA2G2C, CAPSL, CD28,
AGAP2, UTS2R, MDGA1, PLA1A, CHI3L2, COMP, ISL1, CCL17, ITGA8, CBX8, TAF7L, TREH, HMGCS2, MKRN3, ARGFX, PTPN7, CCNO, NR2F2, BANF2, CLEC2A, FGF6, ASCL1, MAGEC3, OR6B1, METTL21C,
GHRH, CCDC83, XCR1, OR4E2, ZC2HC1B, OR14A2, RXRG, ST18, PSD2, TMPRSS12, ACP6, DDX17, ZC3H7B, TXNDC16, TMEM117, MAP2K6, CCDC175, LSMEM1, YIPF2, LCOR, ZCCHC14, CAPS2, SESN1, CABLES1, FBN1,
RIC3, LRBA, TOP1, KDM5A, FBXL17, MGAT4C, CXCL6, SYNGR1, KRTCAP2, ARL5C, AP1G1, PON3, LOC114841035, EBF3, MAP1LC3C, TAS2R31, SPDYA, GPR12, FBXO8, ATXN1, DPCD, ARHGEF10L, TMEM108, SNRNP70, CEP70,
TXNRD1, HPCAL1, TMEM18, NAGA, CALCB, GRM1, POP7, ARSA, LCLAT1, SIAE, ZBTB48, LONP1, CA5B, ITM2A, ZNF202

Decreased expression (114):
- KRTDAP (keratinocyte differentiation associated protein)
- LRRC19 (leucine rich repeat containing 19)
- WBP2NL (WBP2 N-terminal like)
- EXOSC9 (exosome component 9)
- PKD1L1 (polycystin 1 like 1, transient receptor potential channel interacting)
- CHCT1 (CHD1 helical C-terminal domain containing 1)
- CYP2A13 (cytochrome P450 family 2 subfamily A member 13)
- TRIM73 (tripartite motif containing 73)
- VWC2L (von Willebrand factor C domain containing 2 like)
- GALR3 (galanin receptor 3)
- ANGPTL3 (angiopoietin like 3)
- MAPK8IP2 (mitogen-activated protein kinase 8 interacting protein 2)
- PRRT1B (proline rich transmembrane protein 1B)
- AOC3 (amine oxidase copper containing 3)
- GPAM (glycerol-3-phosphate acyltransferase, mitochondrial)
- CMTM2 (CKLF like MARVEL transmembrane domain containing 2)
- PLSCR2 (phospholipid scramblase 2)
- GNRHR (gonadotropin releasing hormone receptor)
- TRIM47 (tripartite motif containing 47)
- TEX46 (testis expressed 46)
- CFAP100 (cilia and flagella associated protein 100)
- TBC1D3L (TBC1 domain family member 3L)
- ENKUR (enkurin, TRPC channel interacting protein)
- GDF6 (growth differentiation factor 6)
- CCR9 (C-C motif chemokine receptor 9)
- CBLN3 (cerebellin 3 precursor)
- FAM153A (family with sequence similarity 153 member A)
- BTC (betacellulin)
- UNC13C (unc-13 homolog C)
- OR10A2 (olfactory receptor family 10 subfamily A member 2)
- BHLHE40 (basic helix-loop-helix family member e40)
- EDN1 (endothelin 1)
- ITGB7 (integrin subunit beta 7)
- DLX3 (distal-less homeobox 3)
- SERPINB4 (serpin family B member 4)
- ZCCHC12 (zinc finger CCHC-type containing 12)
- ALDH3A1 (aldehyde dehydrogenase 3 family member A1)
- LTB (lymphotoxin beta)
- KCNA7 (potassium voltage-gated channel subfamily A member 7)
- CFP (complement factor properdin)
- ATP2C2 (ATPase secretory pathway Ca2+ transporting 2)
- TEX10 (testis expressed 10)
- CRYBG3 (crystallin beta-gamma domain containing 3)
- GPX7 (glutathione peroxidase 7)
- WDR12 (WD repeat domain 12)
- TCEAL3 (transcription elongation factor A like 3)
- NR1D1 (nuclear receptor subfamily 1 group D member 1)
- HSP90AB1 (heat shock protein 90 alpha family class B member 1)
- PRMT1 (protein arginine methyltransferase 1)
- PCID2 (PCI domain containing 2)
- CYB561D1 (cytochrome b561 family member D1)
- DENND2D (DENN domain containing 2D)
- POLL (DNA polymerase lambda)
- HDAC3 (histone deacetylase 3)
- OSER1 (oxidative stress responsive serine rich 1)
- CLGN (calmegin)
- FBLN7 (fibulin 7)
- PPCS (phosphopantothenoylcysteine synthetase)
- SLC25A29 (solute carrier family 25 member 29)
- GARIN2 (golgi associated RAB2 interactor family member 2)
- TMEM65 (transmembrane protein 65)
- CRYAB (crystallin alpha B)
- OGFR (opioid growth factor receptor)
- C21orf58 (chromosome 21 open reading frame 58)
- TMEM50A (transmembrane protein 50A)
- HSPB8 (heat shock protein family B (small) member 8)
- MPLKIP (M-phase specific PLK1 interacting protein)
- OR4D1 (olfactory receptor family 4 subfamily D member 1)
- DPPA2 (developmental pluripotency associated 2)
- RANBP6 (RAN binding protein 6)
- GFY (golgi associated olfactory signaling regulator)
- PPP2R5D (protein phosphatase 2 regulatory subunit B'delta)
- PGS1 (phosphatidylglycerophosphate synthase 1)
- TMEM92 (transmembrane protein 92)
- CASS4 (Cas scaffold protein family member 4)
- CREBBP (CREB binding lysine acetyltransferase)
- MYO1H (myosin IH)
- ADCY4 (adenylate cyclase 4)
- IRF2BP2 (interferon regulatory factor 2 binding protein 2)
- C5orf58 (chromosome 5 open reading frame 58)
- SLC17A6 (solute carrier family 17 member 6)
- TEK (TEK receptor tyrosine kinase)
- FXR1 (FMR1 autosomal homolog 1)
- TMC7 (transmembrane channel like 7)
- EXT2 (exostosin glycosyltransferase 2)
- CHMP1B (charged multivesicular body protein 1B)
- BTN2A2 (butyrophilin subfamily 2 member A2)
- AAMP (angio associated migratory cell protein)
- UGDH (UDP-glucose 6-dehydrogenase)
- ADRA2C (adrenoceptor alpha 2C)
- FBXO10 (F-box protein 10)
- YBX3 (Y-box binding protein 3)
- RFX4 (regulatory factor X4)
- SERF1A (small EDRK-rich factor 1A)
- PLXNB1 (plexin B1)
- NECAP2 (NECAP endocytosis associated 2)
- JPT1 (Jupiter microtubule associated homolog 1)
- SRP72 (signal recognition particle 72)
- ZNF518B (zinc finger protein 518B)
- PIGN (phosphatidylinositol glycan anchor biosynthesis class N)
- SYT14 (synaptotagmin 14)
- PDLIM7 (PDZ and LIM domain 7)
- STAT2 (signal transducer and activator of transcription 2)
- CDC42EP3 (CDC42 effector protein 3)
- NPC2 (NPC intracellular cholesterol transporter 2)
- BAX (BCL2 associated X, apoptosis regulator)
- RER1 (retention in endoplasmic reticulum sorting receptor 1)
- SCFD1 (sec1 family domain containing 1)
- OSTN (osteocrin)
- USP18 (ubiquitin specific peptidase 18)
- TLR2 (toll like receptor 2)
- SLC22A4 (solute carrier family 22 member 4)
- PTGER3 (prostaglandin E receptor 3)
- CHD5 (chromodomain helicase DNA binding protein 5)
